# CPC006 NCIH1836 6H-BRD-K05649647-20.0

Organism: Homo sapiens
Source: Enrichr library LINCS L1000 Chem Pert
Set type: genes differentially expressed after treatment with a drug or compound
Resource: https://clue.io/

Up-regulated or higher (83):
ABCA1, ADAM20, ADH5, AKAP13, APOE, ARID4B, ASMTL, ASRGL1, ATN1, ATP2C1, BTF3P11, C5, CA14, CAPZB, CASKIN2, CASP6, CBLL1, CBR3, CCL25, CDC14A, CDK10, CENPN, CIAPIN1, COL8A2, CREBBP,
CROCC, DBH, DCAF10, DDX19A, DERA, DNAAF2, DOCK9, DR1, DRD2, DUS1L, DYNC2LI1, EEF1D, EIF2B3, EPB41L2, ERG28, FAM13B, GABBR2, GAL3ST1, GATA2, GINS3, GREM2, GRID2, GYS1, GZMA, HOMER2,
IGF1R, ITCH, JADE2, KLHL21, MNAT1, MVB12B, NQO2, PANX1, PLSCR2, PLSCR4, PLXDC1, PLXNA1, PODXL, POLR3F, PTGDR, PTPN1, RBM15B, SIKE1, SIRT3, SLC22A1, SLC29A1, SLC30A10, SOD2, SOX11, SPINK2,
SPPL2B, SRC, SRGN, STXBP2, VAPB, XBP1, ZNF821, ZNF83

Down-regulated or lower (76):
EDNRA, TCFL5, GINS2, APOE, PLEKHH3, OR10J1, ACAA2, ALDOA, DCAF11, NOX1, ALDH9A1, ADAR, HSPH1, SIGLEC7, EML3, B4GALT7, GOLGA1, TSKU, AHCYL2, MIA2, NTRK2, ARHGEF6, PTPRC, NPM1, NR4A3,
CCL5, ADRB3, RPAIN, KCNK5, DNASE1L1, NR3C1, IL12A, MARK1, CLEC1B, GABRA6, HLTF, DDR2, EYA2, ITIH4, COX7A2, NR3C2, NRF1, STK10, EHMT1, ABCA5, AKR1C3, PPWD1, HMBS, ATOX1, NALF2,
MAP4K5, IL16, HSPA13, C6orf62, BMP3, IGHM, IGFBP1, DICER1, CENPC, FBXO38, ABCA6, CLU, CUL9, ANKRA2, CHI3L1, HFE, DOCK6, ACOX1, TBC1D1, OAS1, IPO7, ABHD6, ZNF586, GAPDH, COLGALT2,
ENSA
